Organism: Homo sapiens
Source: Enrichr library LINCS L1000 Chem Pert
Set type: genes differentially expressed after treatment with a drug or compound
Resource: https://clue.io/

Up-regulated or higher (60):
- DOK4 (docking protein 4)
- IFNW1 (interferon omega 1)
- PRMT2 (protein arginine methyltransferase 2)
- NOX4 (NADPH oxidase 4)
- PPIE (peptidylprolyl isomerase E)
- KCNK5 (potassium two pore domain channel subfamily K member 5)
- ATP6V0E1 (ATPase H+ transporting V0 subunit e1)
- PIGF (phosphatidylinositol glycan anchor biosynthesis class F)
- PCBD1 (pterin-4 alpha-carbinolamine dehydratase 1)
- ZWILCH (zwilch kinetochore protein)
- NEUROG3 (neurogenin 3)
- BAD (BCL2 associated agonist of cell death)
- DMWD (DM1 locus, WD repeat containing)
- HLA-DRA (major histocompatibility complex, class II, DR alpha)
- ENDOU (endonuclease, poly(U) specific)
- ENPP1 (ectonucleotide pyrophosphatase/phosphodiesterase 1)
- AOX1 (aldehyde oxidase 1)
- APMAP (adipocyte plasma membrane associated protein)
- PAX8 (paired box 8)
- DTNA (dystrobrevin alpha)
- ITGA5 (integrin subunit alpha 5)
- H2BC8 (H2B clustered histone 8)
- DAPK1 (death associated protein kinase 1)
- PLXNB2 (plexin B2)
- GET1 (guided entry of tail-anchored proteins factor 1)
- FEZ2 (fasciculation and elongation protein zeta 2)
- ALDH3B1 (aldehyde dehydrogenase 3 family member B1)
- TMEM230 (transmembrane protein 230)
- CRK (CRK proto-oncogene, adaptor protein)
- ATXN1 (ataxin 1)
- NR4A2 (nuclear receptor subfamily 4 group A member 2)
- GNAT1 (G protein subunit alpha transducin 1)
- ASPN (asporin)
- ATP2A3 (ATPase sarcoplasmic/endoplasmic reticulum Ca2+ transporting 3)
- NR3C1 (nuclear receptor subfamily 3 group C member 1)
- CDC14B (cell division cycle 14B)
- ITCH (itchy E3 ubiquitin protein ligase)
- DLGAP2 (DLG associated protein 2)
- MAPK13 (mitogen-activated protein kinase 13)
- BRD3OS (BRD3 opposite strand)
- GINS2 (GINS complex subunit 2)
- TGM2 (transglutaminase 2)
- COPZ1 (coat protein complex I subunit zeta 1)
- DTX2 (deltex E3 ubiquitin ligase 2)
- PTMA (prothymosin alpha)
- ZWINT (ZW10 interacting kinetochore protein)
- ZNF10 (zinc finger protein 10)
- IGHM (immunoglobulin heavy constant mu)
- HAVCR1 (hepatitis A virus cellular receptor 1)
- SHTN1 (shootin 1)
- ID4 (inhibitor of DNA binding 4)
- ADCK2 (aarF domain containing kinase 2)
- APOOL (apolipoprotein O like)
- RAP1GAP (RAP1 GTPase activating protein)
- MARS1 (methionyl-tRNA synthetase 1)
- CALU (calumenin)
- OGFRL1 (opioid growth factor receptor like 1)
- NRP1 (neuropilin 1)
- CD28 (CD28 molecule)
- IGF2R (insulin like growth factor 2 receptor)

Down-regulated or lower (49):
ADA, ADAT1, AGRN, AKR1C1, ALDH18A1, ALDH6A1, AP1S1, APOC4, APOD, AQP1, ARL4C, ASCL3, ASGR2, ATG12, ATP9A, BCR, BMP7, BRCA2, CD55, CDKN2A, CHN2, CLDN7, CREM, CRYGA, CRYGB,
CRYGC, CYLD, DUSP3, ESR1, G3BP1, GDI2, GP2, HAT1, HFE, KLHL21, KNL1, NFIB, NISCH, NPRL3, NR2C2, NREP, NRIP1, PAK4, PGRMC1, PTPRJ, RAB27A, SPINK2, TMEM50A, YJU2

Gene list: CPD002 PC3 6H-aceclidine hydrochloride-10.0
